# GSE202434,GSE202438 4 V 0 TALAZOPARIB HUMAN (part 1 of 2)

Organism: Homo sapiens
Source: Enrichr library RummaGEO DrugPerturbations 2025
Set type: genes differentially expressed after treatment with a drug or compound
Resource: https://rummageo.com/

Up-regulated or higher (1692):
CAVIN1, TGIF1, ERCC5, CEP192, USP8, TM9SF2, DIAPH3, KLHL7, WRN, STYXL1, TMEM67, CD22, JAK1, PARP4, KRT13, MAN2B1, PSD4, ERBB3, HPSE, IL13RA1, MECOM, FPR3, FBLN1, PEPD, QARS1,
KIF24, ALDH5A1, BCAM, UPK3BL1, SNX12, NKX2-1, BCKDHA, STXBP2, LNX1, SHKBP1, NME7, HECA, TBC1D8B, KRTDAP, ZBTB1, BMPER, TINCR, TADA1, TMPRSS15, AKT2, ZNF750, STK38, MSH6, PIGN, CDC42EP3,
APOL6, GPR161, TRIM29, CCDC149, BPHL, MIS18BP1, ZNF407, SERINC5, TSTD1, FNTA, HMCN1, C22orf23, CABLES1, CRIM1, SEMA3C, RYR1, CASP14, HPN, PLEKHF1, TCF7L1, FBL, PLEKHG2, KLK6, ELF3, PTK2B,
LRRCC1, SPACA9, INHBA, LYRM1, LHPP, IL17RA, CREBRF, FBXO11, GDE1, PPIC, ATF6B, RAB40C, PCIF1, GRN, OXLD1, BRD3, SERTAD3, LAMTOR2, SOX9, CNFN, CBX1, KRT15, DHFR, ERP27, TMEM131,
DMPK, BMP1, S1PR5, PIP5K1A, ALPP, PINK1, KLF6, RNASEH2B, KRTAP13-2, ZDHHC9, MGAT5, WIPI2, ANTXR1, DNAH11, EEF2K, XBP1, SLC66A3, MXI1, RHOT1, ST6GALNAC2, MPZL1, DOK1, FAT4, RMI2, SLC6A2,
ANKRD18A, SRRM3, MEGF9, EPHX2, NDST1, ICOSLG, FLG, DNAJC4, RETREG2, MYO5B, POGK, HOMEZ, TMEM260, TRAK1, LRCH1, MAP4K5, KRT23, RND3, RNF185, RAB5A, SCEL, HDAC11, EGLN2, BMP6, STIM1,
KIAA1549, FKBP7, WDHD1, MMP14, TIPRL, ZNF517, LRRC3, ARHGEF11, ARL15, HDAC9, RERE, SMARCC1, MCM5, EFHD1, WDR83, CTDSPL, ZNF75D, ZC2HC1A, RPL5, S100PBP, POGZ, IFT122, ZRANB3, GAREM1, UPK1B,
TENT5A, PARN, SLC16A2, KRT1, ULK1, REXO5, NR1D2, ITGB1, ARID4A, CCDC174, DOP1B, MAP4, DCAF8, HABP4, C5, IL17RE, WDR44, CYTH3, LIMS2, CADPS, SMAD7, PCYOX1L, USP19, PKN2, ABAT,
CYTH1, NCOA7, BCL2L11, MCC, CDC42EP4, ESCO1, FMNL3, THRB, SORL1, PDGFRL, PGLYRP3, MXRA5, GON4L, AMOTL2, FBN3, CRTAC1, H2AC11, SAP30L, TECPR2, IGFBP3, ZNF76, MEIS1, RPS16, TUG1, GNG4,
PCMTD1, PLCH2, PAPOLG, ANOS1, ACTN4, TUFT1, TANC2, WDPCP, KIAA0586, DTX4, SEMA6C, GREM1, SLC38A10, C1RL, CELSR1, TAPBP, TRIP10, PCNA, FOXL1, IKBKB, ADGRG5, NPNT, OSBPL5, TMTC4, TNFRSF11B,
GJA3, PRAG1, GATA3, PNRC1, OLR1, TUBA1A, SPEF2, NAV1, COL7A1, ABI1, EIF3K, COA5, ACTR8, H3-3B, FGD3, UGT1A1, COL4A5, FGFR2, ZBTB34, PRKAB2, VPS26C, VPS53, ZNF497, HLA-DQB2, GADD45B,
RNPEPL1, ZNF358, NOD1, ALDH1L1, CHTF8, OTX1, CYP2B6, PTPN6, JPT2, PCDH10, ZFP36L2, FNDC4, CYB5D2, VGLL1, QKI, MAP2K6, ADGRL3, GRIK5, FASTK, SYTL5, AAK1, CTSH, RECQL5, LURAP1L, PIGQ,
PAF1, TPGS2, GBP2, ZNF367, SPATS2L, SLC16A12, SWAP70, FBXL16, SAV1, SLC29A4, ABCA12, NIPAL2, ALG11, CLCN7, CPB1, TNPO2, PPP1R3B, ATXN7L1, PHLDB2, TCAF2, HTRA3, DPYSL5, KLF9, TBCD, GJB6,
DSC3, PDE5A, GALNT10, DENND6B, ULK4, NPEPPS, FLRT2, PCSK4, KLHL1, LAPTM4A, MT1X, CTSO, SLU7, IGSF3, DACT1, CBX2, UQCRC2, APH1A, FAM120B, SCD5, HNMT, PRODH, ZFP41, TBC1D5, SPOCK1,
SLC29A3, BCL9, LIMCH1, LRP12, EXOC7, C1orf21, ZNF839, EXT1, ZNF830, DISP2, PRKCD, DORIP1, RNF115, ATP8B1, POLD3, PRICKLE1, F11R, KIFAP3, ITGB2, GPRC5C, DCAF6, CAB39, RBFOX2, ATP1B1, POLR3C,
FOXB1, NSD3, WNT5B, PIGV, FKBP9, EFEMP1, BICDL2, C1QL1, PRKCE, TTC8, TRPS1, MSRB2, HBE1, RNF130, PDXDC1, USP6NL, ATRX, LTBP4, MYCBP2, MEIS3, FAM171A1, NID2, GRAMD1C, EFNA1, KIF13A,
ABR, TP73, PRR5L, MEGF6, ATP9B, LAMP2, SYT14, EZH1, CDK15, MAG, SLC27A2, PCP2, SIPA1L1, ABCA2, TNFAIP8, YY1AP1, HTRA1, TRIM24, HOXA5, APPL2, APBB1, GRB7, SERPINB2, DNAL4, TOGARAM1,
FABP4, VWA5A, IGBP1, PDGFB, ACKR3, ANKRD12, SUN2, SPAG16, STARD9, KLK9, SIAE, FBXO17, TRIM65, SLC2A3, PDGFD, DIS3L2, CPPED1, TADA3, NCK2, DSG4, WDR70, MAML2, BTBD3, KSR1, RNF152,
AXL, RNF138, KANK4, GRHL2, RNF24, HSPG2, OLFML2A, ACTMAP, TULP3, SPTLC3, VILL, TMEM94, EPB41L4A, RBL2, TSC2, HOMER2, GALK1, SFRP1, PAX9, TTC31, ARHGEF18, NBPF12, RTF1, GTPBP2, CRNKL1,
TEAD3, NCAPG, MAPRE3, SH3BGRL, TACC1, SMARCA2, HMX3, WDR24, DCAKD, VPS36, RAB13, HNRNPH2, BBLN, ORAI2, MUC20, MEAK7, PHC1, RAB3GAP1, PCDHA12, DECR1, ASXL1, PDIA4, CROT, S100A7, ZKSCAN3,
SELENOP, C3, SYBU, GPATCH8, TELO2, PFKL, IFT140, DLK2, XAB2, PHF13, SORCS2, ETAA1, RAP2A, PODXL2, DLGAP5, FBXO7, ERC2, RETREG3, SRD5A3, PEA15, LMF1, NR2E1, PER3, GLCCI1, SPC24,
DCTN1, DSG2, POLR3GL, IQGAP3, DLC1, RNASEH2A, TSNARE1, MAP4K1, HADHB, EDN1, THSD1, L1CAM, HMGB3, OPTN, N4BP2L1, TMEM52B, FMR1, CAMK1D, PPP2R2B, ARHGEF9, EHBP1, CPQ, PGRMC2, KAT14, PPARA,
FBLN2, ZNF652, ZKSCAN1, GIGYF1, PPP2R3A, WDR48, C1orf226, RCN3, ZNF213, CIRBP, PAQR8, UVSSA, OR51B5, SETD2, SESN3, MMP13, ZER1, CCDC122, CD244, PSD3, NLRP5, BRWD1, ADGRL2, NLRX1, SLC44A2,
PRKCA, WWOX, GARRE1, SAMD9, ZNF446, GJB2, SETDB1, C19orf33, SERPINB6, GLOD4, ING4, KRCC1, RIOK3, SMCHD1, RDH10, CRYBG2, ALOX15, BRD1, CAB39L, ETS1, CSGALNACT1, ST6GAL1, GORASP1, INHBB, TMEM117,
RBPMS, AP2B1, VTCN1, DYNC2I1, LYPD6, EPHA4, NPBWR1, PTGES, NPTXR, CXXC5, SERPINB7, FAM78A, PTER, H2BC11, TYK2, ETV6, PLAC8, SARS2, EID2, EIF2AK1, TES, MRPS34, MB, IFT80, KRT16,
RIC1, BMF, ZNF337, ABHD5, ABI3BP, HSPA2, YIF1B, TNNC1, KHNYN, CCDC85A, KATNIP, CCDC171, DIPK1A, SEPTIN9, LACTB, TRPM7, CCDC9B, KANSL1, MCM3, HERPUD1, RHPN2, NRCAM, PTK7, KDM3A, HLA-F,
TNNT1, RPRD2, ELOVL4, C1orf116, MLPH, RNASEL, FDXR, UBALD1, LMO7, PBRM1, CPEB4, SIRT2, H2BC21, GPR137B, TAGLN2, OR8D4, HGS, TBCK, CARD6, CCDC18, DYM, ARMCX3, SKAP2, WDTC1, FAXDC2,
SLC12A6, BMP4, VPS13B, RPS28, SYDE2, CLDN1, STK25, CNGA1, CHMP1B, PTPRA, F2R, TRIQK, PSEN1, RIMS3, FBXO27, HACL2, KLHL24, DLX5, PEX5, ATP8B2, MYO1E, HACD1, SPSB3, NUP210, GNPTG,
AIF1L, N4BP1, DOCK6, DHRS1, FARP1, CISH, UBR5, RCAN1, TFPI, DGCR2, ADCY1, RBM5, RAB40B, RUNX1, IGFBP7, LTF, SEPTIN2, DAB2, TRA2A, ADM, YIPF5, CLN3, EVI5L, CBFA2T2, CNBD1,
TFAP2C, SESTD1, PTPRK, GGCX, R3HDM2, ARHGEF10L, OTUD1, PTGER2, EDN2, DPYSL2, CSPP1, ZNF469, FBXO38, SVIL, SGSM1, MSI2, CAMK2N1, EDAR, ZNF44, CHST14, PBXIP1, BTBD2, SLC31A2, TTC7A, MFAP3L,
MEGF8, KIAA1217, GUSB, MCM3AP, FLII, TMEM255A, PUM2, S100A10, ALDH3B1, S100A9, NOTUM, MCM6, DNAJB2, SERPINB12, GAA, OSBPL1A, SSH2, ZFP36L1, KRT17, S100A11, SLC8A1, CARMIL1, ZBED1, MARCHF2, DSPP,
MAP2K7, ZNF438, GLIPR2, PRUNE1, PDLIM1, BAMBI, TIMP2, KCNK6, AP5M1, PDE6D, VPS72, LMBRD2, PDCD6IP, THBS3, PCK2, IL10RB, KANK1, LIAT1, SAMD4B, VHL, COG3, SLITRK6, ABHD14A, ROCK1, KLHL22,
TSLIG3C, TRIM56, CYBRD1, OSR2, SMIM14, C11orf86, C1QTNF6, WDR90, NCAPD2, RBM12B, ZC4H2, CREG1, SHISA2, ARHGEF10, PLCL2, MED29, SPPL2A, CEP19, IL6, GRIN3B, GJA1, DOCK5, SMIM19, TACSTD2, AP1S3,
GPNMB, ATP6V1B1, TMEM205, CLASP1, ZFYVE1, RTL6, RFX5, COL18A1, SMIM29, MYPN, AMOTL1, DEDD, KMT5C, IVL, NDFIP2, PDE7A, PPM1H, TMEM98, SH2D3A, ADGRB2, PLA2G2A, BHLHE40, CTSD, CPAMD8, ORMDL3,
ASAH1, UTRN, ROBO1, RPS6KA5, CEP15, COL6A1, HR, PAPLN, KANSL3, DNAH5, NAALADL2, PDE4DIP, KLF7, YES1, PLCXD2, LGALS12, BIRC6, OGFOD3, CEL, ZNF687, TMOD1, BRIP1, TAF12, TARS2, ARHGEF1,
JAK3, TGOLN2, IL1RN, PTPN21, VPS45, EIF3F, PRSS27, ADAR, SLC35E2B, TNNT3, TRAPPC10, CASZ1, TMEM107, ESRP1, CHURC1, UBALD2, ZNF133, MAML3, MOGAT3, FRMD4B, CYB561D1, NATD1, ANKZF1, RGL3, MCF2L,
ARHGEF37, MTMR3, KCNB2, CALML5, ARPIN-AP3S2, PUS10, CDH18, TNFRSF21, PEX13, TOB1, TRABD2A, SMARCA1, DNAJC22, CBX6, APP, ACSS1, FRMD6, SUN1, ARSA, MSH2, GTF2I, ETV3, VPS4B, TNFSF11, PLPP1,
USP40, BRD10, IRAK1BP1, EPG5, EPC2, KLF10, ATP2A3, VAT1, SP8, HDAC5, TRIO, FZD7, PTBP2, BCAS1, MTUS1, BBOX1, RNF213, WDR6, RXRB, ARHGAP29, MACROH2A2, SAMD12, C2CD3, LYPD3, ANXA4,
MFSD11, IGSF9, ENDOV, C2orf68, TLE1, SUSD6, KIT, STAT5B, VIPR1, NRBP2, B4GALNT3, MAML1, SOS2, STAT3, SERTAD4, CMIP, COMMD3, RUSF1, OSBPL7, TPM1, ZFP62, NLGN2, GCNT4, CSPG4, GPALPP1,
CPZ, FAM174B, TBC1D4, CCDC80, CEBPA, AGO4, ASH1L, CBLN1, STAC, PMEPA1, STX10, ZMYM3, MIMS2, TNS3, H2BC12, NREP, ADAMTSL4, WLS, BMP2, FOXQ1, SYNGR1, ADAMTS5, NBR1, MXD4, PRKCSH,
DHX8, GALC, FAM117A, TXNIP, VPS39, ZNF362, TNFSF10, JCAD, NAGLU, DTNB, MFAP5, ADGRF4, SSR2, ATRAID, IFT54, MYO18B, BLVRB, ATP7A, RNF157, EFNA2, CYP4B1, MMAB, UNK, CFAP410, ANKRD35,
LATS2, NFATC2, HIBADH, PHLDB1, KCTD11, TTC3, RRAGB, TCHH, PTGS2, STK36, SIRT5, MRTFA, MT1F, C1QTNF2, NLGN4X, LYPD6B, PGLS, SLPI, PTTG1IP, CELSR2, MAP3K10, ASPSCR1, PIK3IP1, OTUD7B, ADGRG1,
GSTK1, DOCK9, PJA1, RHOU, COL4A4, TCAF1, DNASE2, BPGM, SLC75A1, ANKH, ZNF318, RNF169, SIK3, SATB1, NOTCH3, TRAPPC6A, LOXL2, CYP27C1, KCNS3, AP5Z1, SEMA4A, PERP, TEF, SLURP2, ERBB2,
SLC19A2, B4GALT1, AGRN, SUPT3H, PITPNM3, RNF103-CHMP3, SYTL1, CEMIP2, CLSTN3, ATXN1L, GASK1B, MLLT6, TSPAN2, TAPBPL, AJUBA, TMEM45A, MTSS1, SEPTIN6, GLT8D1, ZBED2, NBPF15, FBXO34, RTL8B, NTN1, CXADR,
EPAS1, RWDD2B, KIF16B, MFHAS1, LMNB2, TRIM41, RSPH1, SOWAHB, ELP2, STON1, RAP2B, MIPEP, PI4KA, UGT1A10, NUP85, REEP6, CD86, CTDP1, ZSWIM4, ZNF704, TANK, H2BC4, ZNF709, ZNF608, KDELR3,
TUT7, MGST3, PROS1, ZNF711, ZNF185, ALDH6A1, RAB11FIP4, ARHGAP23, MTURN, BMERB1, PYGO2, USP42, BRWD3, PDK2, JADE1, ZHX2, KLHL36, SLC19A3, PGAP3, ATXN1, ETS2, PCDHB6, SPMIP4, ABCG1, NRXN2,
CYBC1, PRSS23, GALNT12, ABHD14B, SIPA1L3, FAM168A, JAG2, LAMA5, MITF, PLXNA1, FBF1, GPHRA, NEURL1B, MAP3K14, ARHGAP42, CCDC3, DIP2A, SLC26A2, PIK3C3, PCDHGB1, MPHOSPH8, SYDE1, TSHZ1, RGMA, TMUB2,
SCRT1, C6orf89, SLC40A1, DIO2, COPA, ZNF236, PDCD4, RECK, LEPROT, HEG1, HGSNAT, SLC22A23, A2ML1, CGNL1, SLC30A4, MCL1, SEPTIN3, FN1, MXRA7, PRKDC, GPR108, CALCOCO1, IP6K1, ARHGEF40, VPS41,
ZFP36, YTHDC1, POLR1A, ZNF804A, ZMYM2, PYGL, CD24, MLLT3, IFNAR2, NOTCH2NLB, FUNDC2, CD99L2, MON1B, DGKH, SSPN, KNDC1, H2AC6, RORA, ACOX1, LIPK, PTPRU, PALM, SMAD4, PKD1, PLAAT3,
SRP54, IMPA2, FAHD2B, USP48, CDSN, MMP2, XRCC1, CTNNB1, MYCL, SLC25A43, AGBL5, IQSEC1, ZNF275, ELOF1, ACAA2, FOXP1, ELFN2, TMEM8B, SLC44A3, SMARCE1, N4BP2, SPG7, CSMD1, ABCC3, SAGE1,
EFNB2, TIAM2, TIMP3, PTPRB, PACS2, CTSS, SACK1B, NBAS, WNT6, EFNA5, SDC3, WDR45B, CITED2, CTSF, ALPG, MAGED1, RAB43, SIX5, MFSD6, MBNL2, SLC39A11, SLC39A6, MKS1, STEAP3, SEMA5A,
CEP89, REL, ZNF251, ZNF414, RALGDS, MKRN1, CD83, GOPC, WASF2, PCOLCE, SMPDL3A, RTL8C, CUX1, DHX40, PIGM, SELENON, SEL1L, ZBTB22, ACTR1B, H1-0, PCED1A, RASD2, DDHD2, TAX1BP1, TGFB2,
LPCAT2, MYO1D, PAK4, JUP, METAP2, RPS6KA2, MPP7, METTL25B, ANG, OBSL1, INSIG2, COL6A2, LOC102724428, PPP3CA, FA2H, SLC39A1, SEC14L1, GBA1, FAM234A, CEP131, PRPSAP1, PRR16, BNIP3L, KREMEN1, SBK1,
CDCA7L, TOP2B, CARHSP1, PARD6G, MMP28, EVA1A, SLC30A3, SMAD3, SPINT2, WWC3, FBXW9, THSD7B, RTL10, FOXO4, ATG14, EFNB3, ALCAM, TNFRSF1A, RLIM, MAPK8IP3, LARGE1, SIK2, CRLF1, EDIL3, ACVR2B,
TP53INP1, LAMP1, HS6ST3, PLCXD3, SNAI2, REEP4, TCEAL4, BECN1, TAB1, PXDC1, MEIOC, C8orf88, DHRS11, FUT8, GNAS, FOXJ2, KRT14, MIA3, PSAPL1, DYNC2H1, RABAC1, ARL4A, HP1BP3, ZMAT4, ARSK,
H3C7, UST, THNSL1, APOBEC3B, OCLN, TGIF2LX, EGLN3, MYD88, BOK, PHF14, SUPT5H, CCNG2, RAD23A, FAM220A, KLK5, FOSL2, H4C15, C3orf62, ZC3H13, ITLN2, RELN, SIDT2, COL1A1, SEZ6L2, PLCG2,
KANK2, PABPC1, COPG2, CBX8, ATRN, RNF146, TUB, FBXL20, SH3BP5, CADM4, LFNG, ATF7IP2, PARD3, ALS2CL, PDGFA, IQCE, TM9SF1, ZNF564, WDR81, GOLPH3L, SYNPO, ZNF837, KIF15, ZC3H6, GPRC5B,
ABLIM3, SDHC, H6PD, EXOC3L4, MIPOL1, ATP2B4, ILF3, CDH13, PIAS3, CNTNAP3, ASF1B, IGFBPL1, CELSR3, CHRND, MACC1, MXD3, SEMA4F, MPP3, LRRC23, NUMBL, CHMP4B, USP25, FECH, CYS1, BRAF,
CREB3L4, VIT, CPT2, ZCWPW1, ANO1, PMVK, SERTAD1, MYL12B, FAHD2A, CSMD3, PIK3CA, SLC1A4, STARD13, ACOXL, PHYH, GCNT1, EMID1, LZTFL1, CTSA, RNF103, UPK2, WNT10A, VASH2, MINDY1, GRK3,
NCAM2, JARID2, ATF6, HTATSF1, DIP2C, RFLNB, MSX2, OR8G5, OCRL, QTRT1, SERPINB5, CELF5, MANBA, LPIN2, SUPT16H, ANO10, SCRN2, SOX4, HS6ST1, FYN, DUT, PWWP3B, LONP1, H2AC19, ZNF395,
CCDC93, CD9, ZNF512, NAV2, GREB1L, CGN, KIAA1671, DHTKD1, FBXO32, TECR, UGT1A6, RIN2, SIX2, WNT7B, ARHGEF3, TMEM185A, BMP8B, LRATD1, INPP4A, H2BC5, PGM2L1, DCAF5, FAM117B, ACOT13, DAAM1,
UBN2, TSC22D1, WNT11, LMO4, PCTP, DENND2C, BASP1, TBC1D9, PLXNB2, BICRAL, TNFRSF19, DPM3, ACBD4, PTPRG, ALDH1A3, NLRP10, HBP1, SUMF1, KLHDC7B, NPRL3, NDC80, ETHE1, LGALS3BP, OPN3, NTN4,
CDH23, SPIRE2, ZNF623, GNAI1, BCL11B, DNAAF9, EXD3, S100A8, PRX, SETMAR, CRK, FAM181B, NEDD9, BFAR, VIPAS39, FBXW8, MTPAP, CYP2W1, KAT7, UNC13D, AFAP1L2, KTN1, INSR, HOXA3, SLC1A6,
ZNF558, RXRA, SLITRK4, DENND2A, GPC4, HSD17B11, CPNE2, ERFE, ATOSA, MN1, MED4, SPINK5, HIVEP2, CTIF, TLE2, PLD3, BKGD, ASPRV1, CDH10, BCAS3, PCM1, RIPK4, VWA8, KLF13, COQ8B,
CRPPA, AP1M2, TNIP1, TXNRD3, DNMT3A, CNPPD1, ENTPD2, ZNF541, NEBL, KCTD2, ITM2C, TCEAL1, TRIM37, GMPR2, JDP2, DENND4C, GSTZ1, PRSS22, TRIP11, SDC2, SNX27, SMIM1, ACCS, PTPRZ1, SLC7A7

Study: GSE202434, GSE202438
